# TRETINOIN

Organism: Homo sapiens
Source: PTMsigDB
Category: sites that change under a drug in P100 assays

Proteins with sites that go up (138):
- ACACA (acetyl-CoA carboxylase alpha): S80 up
- AHCTF1 (AT-hook containing transcription factor 1): S1232 up
- AHNAK (AHNAK nucleoprotein): T4100 up; T4564 up; T4766 up; T324 up
- AHNAK2 (AHNAK nucleoprotein 2): S842 up
- AJM1 (apical junction component 1 homolog): S109 up
- ALS2 (alsin Rho guanine nucleotide exchange factor ALS2): S1335 up
- ANAPC1 (anaphase promoting complex subunit 1): S688 up
- ANP32A (acidic nuclear phosphoprotein 32 family member A): S17 up
- ARHGEF12 (Rho guanine nucleotide exchange factor 12): T736 up
- ATF2 (activating transcription factor 2): S90 up
- BAD (BCL2 associated agonist of cell death): S99 up
- BCLAF1 (BCL2 associated transcription factor 1): T341 up; S268 up
- BOD1L1 (biorientation of chromosomes in cell division 1 like 1): S635 up
- CCDC8 (coiled-coil domain containing 8 subunit of 3M complex): S142 up
- CCDC86 (coiled-coil domain containing 86): S69 up
- CDCA2 (cell division cycle associated 2): S977 up
- CEP131 (centrosomal protein 131): S47 up
- CEP170 (centrosomal protein 170): S359 up
- CHAMP1 (chromosome alignment maintaining phosphoprotein 1): S286 up; S214 up
- COG3 (component of oligomeric golgi complex 3): S663 up
- COPB2 (coat protein complex I subunit beta 2): S859 up
- CPEB2 (cytoplasmic polyadenylation element binding protein 2): S89 up
- CPSF1 (cleavage and polyadenylation specific factor 1): S766 up
- CRYBG1 (crystallin beta-gamma domain containing 1): S75 up
- CTDSPL2 (CTD small phosphatase like 2): S9 up
- DDX17 (DEAD-box helicase 17): S571 up
- DDX20 (DEAD-box helicase 20): S268 up
- DDX46 (DEAD-box helicase 46): S804 up
- DENND4A (DENN domain containing 4A): S1151 up
- DFFA (DNA fragmentation factor subunit alpha): S28 up
- DIAPH1 (diaphanous related formin 1): S22 up
- DNMT1 (DNA methyltransferase 1): S143 up
- DNPH1 (2'-deoxynucleoside 5'-phosphate N-hydrolase 1): S12 up
- DSTN (destrin, actin depolymerizing factor): S3 up
- EDC4 (enhancer of mRNA decapping 4): T693 up
- EIF3J (eukaryotic translation initiation factor 3 subunit J): T109 up
- ENSA (endosulfine alpha): S83 up
- ERC1 (ELKS/RAB6-interacting/CAST family member 1): S21 up
- FGD1 (FYVE, RhoGEF and PH domain containing 1): S135 up
- FRMD4A (FERM domain containing 4A): S694 up
- GEMIN4 (gem nuclear organelle associated protein 4): S205 up
- GFPT1 (glutamine--fructose-6-phosphate transaminase 1): S261 up
- GLYR1 (glyoxylate reductase 1 homolog): S130 up
- GTF2F1 (general transcription factor IIF subunit 1): T154 up
- HMGA1 (high mobility group AT-hook 1): S44 up
- HSF1 (heat shock transcription factor 1): S363 up
- HSPB1 (heat shock protein family B (small) member 1): S15 up
- ILF3 (interleukin enhancer binding factor 3): S382 up
- INF2 (inverted formin 2): S359 up
- INTS1 (integrator complex subunit 1): S13 up
- JUN (Jun proto-oncogene, AP-1 transcription factor subunit): S63 up
- KAT6A (lysine acetyltransferase 6A): S974 up
- KDM2B (lysine demethylase 2B): S951 up
- KDM3B (lysine demethylase 3B): S798 up
- KIFAP3 (kinesin associated protein 3): S60 up
- LRRC41 (leucine rich repeat containing 41): T327 up
- MAP2K4 (mitogen-activated protein kinase kinase 4): S90 up
- MAP4 (microtubule associated protein 4): S14 up
- MAPK14 (mitogen-activated protein kinase 14): Y182 up
- MATR3 (matrin 3): S188 up
- MBD3 (methyl-CpG binding domain protein 3): S144 up
- MCM3 (minichromosome maintenance complex component 3): S728 up
- MCM6 (minichromosome maintenance complex component 6): S13 up
- MEF2D (myocyte enhancer factor 2D): S121 up
- METTL14 (methyltransferase 14, N6-adenosine-methyltransferase non-catalytic subunit): S399 up
- MINDY4 (MINDY lysine 48 deubiquitinase 4): S352 up
- MLLT3 (MLLT3 super elongation complex subunit): S301 up
- MPRIP (myosin phosphatase Rho interacting protein): T542 up
- MSL3 (MSL complex subunit 3): S400 up
- MTA2 (metastasis associated 1 family member 2): T534 up
- MTDH (metadherin): S298 up
- NASP (nuclear autoantigenic sperm protein): S421 up
- NCOR2 (nuclear receptor corepressor 2): S67 up
- NEK1 (NIMA related kinase 1): S806 up
- NELFE (negative elongation factor complex member E): S51 up; S115 up
- NES (nestin): S578 up
- NKTR (natural killer cell triggering receptor): S379 up
- NOL7 (nucleolar protein 7): S133 up
- NOP56 (NOP56 ribonucleoprotein): S563 up
- NUCLEOLIN (nucleolin multifunctional protein): S67 up
- NUMA1 (nuclear mitotic apparatus protein 1): S1969 up; S2047 up; S1225 up
- OTUD7B (OTU deubiquitinase 7B): S100 up
- PAK2 (p21 (RAC1) activated kinase 2): S141 up
- PAPOLG (poly(A) polymerase gamma): S708 up
- PARN (poly(A)-specific ribonuclease): S557 up
- PARP4 (poly(ADP-ribose) polymerase family member 4): S1722 up; S1335 up
- PCM1 (pericentriolar material 1): S93 up
- PDS5A (PDS5 cohesin associated factor A): S1097 up
- PEA15 (proliferation and apoptosis adaptor protein 15): S116 up
- PHC2 (polyhomeotic homolog 2): S701 up
- PHF3 (PHD finger protein 3): S1898 up
- PLEC (plectin): S4386 up
- PNN (pinin, desmosome associated protein): S66 up
- PPP1R18 (protein phosphatase 1 regulatory subunit 18): S368 up
- PPP1R7 (protein phosphatase 1 regulatory subunit 7): S12 up
- PRKRA (protein activator of interferon induced protein kinase EIF2AK2): S18 up
- PRRC2C (proline rich coiled-coil 2C): S2105 up
- PSMA5 (proteasome 20S subunit alpha 5): S56 up
- PSMD11 (proteasome 26S subunit, non-ATPase 11): S14 up
- RAP1GAP (RAP1 GTPase activating protein): S484 up
- RNF169 (ring finger protein 169): S693 up
- SALL2 (spalt like transcription factor 2): S684 up
- SEC23IP (SEC23 interacting protein): S712 up
- SENP6 (SUMO specific peptidase 6): S221 up
- SEPTIN7 (septin 7): T332 up; T426 up
- SERBP1 (SERPINE1 mRNA binding protein 1): S330 up
- SETX (senataxin): S1663 up
- SH2D3A (SH2 domain containing 3A): S145 up
- SIN3A (SIN3 transcription regulator family member A): S940 up
- SLTM (SAFB like transcription modulator): S553 up
- SMARCA4 (SWI/SNF related BAF chromatin remodeling complex subunit ATPase 4): S1417 up
- SON (SON DNA and RNA binding protein): S2238 up
- SRRM1 (serine and arginine repetitive matrix 1): S450 up; S638 up
- SRRT (serrate, RNA effector molecule): S136 up
- SRSF4 (serine and arginine rich splicing factor 4): S448 up
- SZRD1 (SUZ RNA binding domain containing 1): S107 up
- TAB2 (TGF-beta activated kinase 1 (MAP3K7) binding protein 2): S450 up
- TAGLN2 (transgelin 2): S163 up
- TBC1D10B (TBC1 domain family member 10B): T148 up
- TCF20 (transcription factor 20): S1259 up
- TCOF1 (treacle ribosome biogenesis factor 1): S1378 up
- THRAP3 (thyroid hormone receptor associated protein 3): S575 up
- TIMELESS (timeless circadian regulator): S1149 up
- TRIM28 (tripartite motif containing 28): S473 up
- TRIM33 (tripartite motif containing 33): S1119 up
- TSC2 (TSC complex subunit 2): S1254 up
- TTC28 (tetratricopeptide repeat domain 28): S2224 up
- TTC33 (tetratricopeptide repeat domain 33): S197 up
- TUBB4A (tubulin beta 4A class IVa): S172 up
- VIM (vimentin): S430 up; S72 up
- WBP11 (WW domain binding protein 11): S600 up
- WDR4 (WDR4 tRNA N7-guanosine methyltransferase non-catalytic subunit): S391 up
- WDR43 (WD repeat domain 43): T394 up
- WDR62 (WD repeat domain 62): S1123 up
- ZC3H11A (zinc finger CCCH-type containing 11A): S108 up; S290 up
- ZC3H13 (zinc finger CCCH-type containing 13): S1208 up
- ZFC3H1 (zinc finger C3H1-type containing): S352 up
- ZFP36 (ZFP36 zinc finger CCCH-type): S186 up; S60 up

Proteins with sites that go down (52):
- A6NMY6: S12 down
- ACIN1 (apoptotic chromatin condensation inducer 1): S561 down
- ANKRD12 (ankyrin repeat domain 12): S149 down
- ASAP3 (ArfGAP with SH3 domain, ankyrin repeat and PH domain 3): S862 down
- CAVIN1 (caveolae associated protein 1): Y308 down
- CCNL1 (cyclin L1): S374 down
- CCNYL1 (cyclin Y like 1): S95 down
- CDK12 (cyclin dependent kinase 12): S423 down
- CLASP2 (cytoplasmic linker associated protein 2): S596 down
- COIL (coilin): S301 down
- CSNK2B (casein kinase 2 beta): S209 down
- DBNL (drebrin like): S275 down
- DDX21 (DExD-box helicase 21): S71 down
- DNTTIP1 (deoxynucleotidyltransferase terminal interacting protein 1): S161 down
- DPYSL3 (dihydropyrimidinase like 3): T509 down
- EHD2 (EH domain containing 2): S468 down
- HIC1 (HIC ZBTB transcriptional repressor 1): S237 down
- IRF2BPL (interferon regulatory factor 2 binding protein like): S659 down
- LRRC47 (leucine rich repeat containing 47): S431 down
- MAP1B (microtubule associated protein 1B): T2034 down
- MCM2 (minichromosome maintenance complex component 2): S13 down
- MECP2 (methyl-CpG binding protein 2): S216 down
- MKI67 (marker of proliferation Ki-67): S1207 down
- MRGBP (MRG domain binding protein): S195 down
- MTA1 (metastasis associated 1): S576 down
- NPHP4 (nephrocystin 4): S142 down
- NSD2 (nuclear receptor binding SET domain protein 2): S437 down
- P12763: S323 down
- PAK4 (p21 (RAC1) activated kinase 4): S181 down
- PDS5B (PDS5 cohesin associated factor B): S1182 down
- PML (PML nuclear body scaffold): S505 down
- POLR1F (RNA polymerase I subunit F): S328 down
- PPIG (peptidylprolyl isomerase G): T358 down
- PPP1R35 (protein phosphatase 1 regulatory subunit 35): S52 down
- PRKCA (protein kinase C alpha): S226 down
- PTMA (prothymosin alpha): S2 down
- PUM1 (pumilio RNA binding family member 1): S209 down
- RBM23 (RNA binding motif protein 23): S142 down
- RPAIN (RPA interacting protein): S7 down
- RPS6KA3 (ribosomal protein S6 kinase A3): S715 down
- RSBN1 (round spermatid basic protein 1): S547 down
- SF3B2 (splicing factor 3b subunit 2): S309 down
- SH3BP4 (SH3 domain binding protein 4): S246 down
- SRSF11 (serine and arginine rich splicing factor 11): S449 down
- STRN (striatin): S245 down
- U2AF2 (U2 small nuclear RNA auxiliary factor 2): S2 down
- UBR4 (ubiquitin protein ligase E3 component n-recognin 4): S625 down
- USP1 (ubiquitin specific peptidase 1): S327 down
- ZC3H18 (zinc finger CCCH-type containing 18): T677 down
- ZNF507 (zinc finger protein 507): S837 down
- ZRANB2 (zinc finger RANBP2-type containing 2): T90 down
- ZRSR2 (zinc finger CCCH-type, RNA binding motif and serine/arginine rich 2): S384 down

Proteins with sites that go both ways (9):
- CNOT12 (CCR4-NOT transcription complex subunit 12): S498 down; S672 up
- INPP5F (inositol polyphosphate-5-phosphatase F): S123 up; S942 down
- LARP1 (La ribonucleoprotein 1, translational regulator): S774 up; S548 down
- LMNB1 (lamin B1): T20 up; T5 down
- MTSS2 (MTSS I-BAR domain containing 2): S428 down; S274 up
- PHLDB1 (pleckstrin homology like domain family B member 1): S461 down; S563 up
- PPP1R12A (protein phosphatase 1 regulatory subunit 12A): S299 up; S995 up; T696 down
- RANBP2 (RAN binding protein 2): S2668 down; S1509 up
- SRRM2 (serine/arginine repetitive matrix 2): S783 down; T2289 up; S1320 down; S876 up
